Organism: Mus musculus (genes given as human orthologs)
Source: Harmonizome dataset RummaGEO Gene Perturbation Signatures
Set type: gene perturbation
Association: gene-gene perturbation associations by differential expression of genes across RNA-seq samples from NCBI GEO
Measurement: gene expression by RNA-seq

Increased expression (877):
PSMA1, TMEM59, ZNF653, DMAC2, SLC6A7, DHRS9, TWF1, MON1A, YIPF5, ADGRG2, TXNRD3, GAS6, ADAMTS17, FBXO21, TDG, PDGFB, UFC1, NACC2, RCC1L, SELENOK, FBXL4, MSL2, B3GNT6, MS4A7, PRR5,
FFAR2, UBA7, COASY, APBB3, ZFP36L2, DORIP1, C1QB, MVB12B, GLDC, SSC5D, GJB3, TRIM3, TMEM117, ZC3H8, ACVR1C, TBX2, IVNS1ABP, PTPN18, MITF, TRIQK, PITHD1, KCNH3, TRIM10, HPD, KCNAB2,
LRRC57, CLEC4E, GARIN4, LRRC73, ABHD17B, GRAMD1A, FSTL4, TOM1, ACAT1, SCN8A, RASD1, GRAP2, MTA1, SURF2, CAMK1, CLDN2, PPIB, PCCB, KCTD12, PDE8B, LPCAT2, BEX2, CYP27A1, RTN4R, F13A1,
SLC43A2, ILKAP, CAMKK1, ESYT3, RETNLB, RABEP2, MUC3A, FAM241A, ADGRE1, TM9SF2, NHERF2, ABTB1, KDELR3, KLHDC8A, SYT7, ZNF746, EYA2, FLRT2, STAT3, BLOC1S4, ZG16, TNRC18, CSRP2, PCDHGC4, OSMR,
FAM114A1, GNG10, SORBS3, TM9SF3, MYO1A, EGR4, LRPAP1, TSFM, TTC17, TMPRSS9, RHOJ, SLC35A1, RIPPLY1, BTRC, B4GALT1, CD53, SFT2D3, ZC3H12A, SRGN, LHX3, CXXC5, ACY1, PGM5, CXCR3, BCAT2,
MRGPRE, FBXW4, C1QTNF6, CTBP1, GOLGA5, SPSB3, RAP1GAP, VILL, P2RX1, FBXL20, B4GALT4, TTYH3, TMC7, BCKDHA, RAB35, PHYHIP, CHST4, SMCO4, PCSK7, VPS33B, ESR1, SGK1, TMEM26, ITGB2, ZBTB48,
LAG3, SNX11, IL4R, ZNF18, NUAK2, MAP2K3, INPP4A, MARCKSL1, IRAK3, ADAMTS3, RUSF1, FRAT1, CD24, ID4, CTXND1, RNF227, LYSMD4, CBS, ANGPTL2, RERG, SOX6, EGF, PTK7, EID1, KCNN3,
TSPAN3, PGGHG, RGS1, DLK2, SYBU, NRBP2, ATP6V1G3, PCK1, GNE, RNF103, HABP4, GRIN2D, TIFA, CHRM1, CLEC14A, RAB27B, ROR2, RNF150, ARFGAP3, SMIM44, SHISA2, OSBPL5, SPSB2, FKBP7, GPRC5B,
FYB2, DBR1, BEND5, WSCD1, MLPH, SGSM3, MCUB, DUSP12, TMEM181, GRK2, RPL3, TBC1D20, S100A9, IQANK1, KLF2, HSD11B2, POLR3D, ACSS1, PGS1, CCDC17, RCN1, EBPL, NENF, NCALD, PARP12,
SHF, PRKRIP1, ENHO, TBC1D10C, COL9A3, LDHB, PMEPA1, PDCD4, PRR7, CRACR2B, KIF12, OVOL2, FBXW7, NAALADL2, SNAI1, CAPNS1, CNPPD1, OAZ2, FUT2, DUSP22, KLHL14, JUND, ST3GAL3, TEKT1, CITED4,
P2RX4, SEC13, SOCS3, PSMB8, BCO2, CDHR4, DNAJB13, TIAM2, ERICH2, ATP2C2, FRY, RASA4, GCNT3, CKAP4, GFI1, PFKM, TAGLN2, RAMP1, ZNF213, CEP126, MCOLN2, LDLRAP1, SLC27A2, MYCN, UNC93B1,
DNAJB1, TMEM156, CRACR2A, ZNF692, CTSO, DUSP5, PMM2, CARD11, DPEP2, TMEM219, GPNMB, MOB3C, PEX7, BCL7C, ASTE1, TK2, VPS9D1, STK32C, KIT, FNDC10, SLC25A16, BACE2, WARS1, EEPD1, PHACTR2,
CFAP45, GOPC, CLEC4D, ADAMTS10, CRYBB3, PHYH, GALNT10, SCNN1B, FAM107B, LIPT2, SCO1, ARFGAP1, XBP1, C1QA, AUTS2, CLEC7A, AQP1, SLC17A5, EVA1A, PLET1, FAM3B, ZDHHC1, RAB2A, RPL13, EMC8,
GAR1, CHRD, KLF5, PITX2, TMEM220, SLC44A3, TBC1D8, POU3F1, EHD3, BEND7, EIF6, FOS, FBXL17, MAGED2, SLC2A10, DAPK1, SSH3, SLC5A9, PLAC8L1, TMED3, ZNRF1, DUSP1, TXNIP, SLC50A1, EGR2,
NCK2, ZSCAN25, NTPCR, CCDC125, NFIL3, PGM3, CREB3L1, DCN, CSPG4, KLF6, NUCB1, MUC5AC, YIPF3, HOXA7, FOSB, ERI3, RAB27A, CDC42EP1, CA8, LRRC66, RNF130, GPRASP3, PRUNE2, PRCP, CD74,
GPR155, TMCO4, CCDC3, CASP2, SLC39A13, FCSK, UPF3A, ANO1, AGR2, SYTL3, TMEM139, PABPN1L, LFNG, ABCB9, IFT20, HNRNPDL, AXL, ART5, ILDR2, PDIA5, CPQ, MX1, RBCK1, MFHAS1, SPINK4,
NAGA, VEGFB, SLC16A6, B3GALT2, NFATC2, ST6GAL1, MPRIP, SIL1, TTYH1, GRTP1, TXNDC11, LDAF1, CCN1, C1QC, FZD5, PEMT, SPDEF, TGM2, NME9, RNASEH1, ZNF622, DNAJA4, WDR5B, UNC5CL, FRMD3,
ZFP1, SYNGR2, SLC2A8, H6PD, LY75, MCEMP1, HDAC7, ALOX5AP, IL17D, AGT, WASHC1, SIRPA, NUP42, ADGRG1, IL11RA, NHLRC1, ST6GALNAC2, FAM229A, TMEM250, FLYWCH2, PLPP1, PTOV1, CACNA1B, TRIM15, PLK3,
CTNNAL1, CD68, ZDHHC15, ELAPOR1, IGF2BP1, URI1, SHANK1, RABL3, ZNF467, FUT4, MTG1, PLA2G10, SLC39A7, TTC19, BICDL1, SLC25A25, PTPRN2, RNF39, TLR8, FZD4, EGLN2, PRR5L, MANSC1, BORCS5, IQCN,
GHRL, CPNE2, SIDT1, TAF8, GMDS, MXD4, KCNH2, THBD, SAMHD1, ETV5, PTGER4, CARHSP1, CTDSP1, TRIM72, THBS1, TINAGL1, MRPL52, DEDD2, CDK17, SLC49A4, BCAS1, CTNNBIP1, HEPACAM2, CDK19, IL15RA,
SIK1, TAPBPL, PAM16, RNF144B, CAMTA1, RTN4RL1, GFUS, ETNPPL, TNFAIP8, IRF1, EPCAM, CLEC5A, BEST2, MST1R, HES6, LRP12, ARL4D, CYP4V2, PRICKLE1, JUN, SLC41A2, FBXO31, MRAS, RCN2, SPRY1,
ABCG1, FKBP5, CBFA2T3, IGSF8, ZNF23, TLR9, BAG1, NTN5, CDK5RAP3, SV2C, FRAT2, SDC3, BNIP2, FLCN, CHCHD7, MATN2, UBXN10, CX3CL1, KCNE3, TMC5, RBP4, ATPAF1, SYTL4, ERLN, BSDC1,
MIXL1, KRT15, DUSP2, ASPSCR1, ACTR5, PDCD7, RHOB, TMC1, NR1H2, CYTH3, LIMCH1, PGBDF, SMAGP, PPP1R15A, CGREF1, BSCL2, TXNDC15, ICA1, PRSS22, C3orf70, SCNN1A, SDC2, PRODH, WNK2, DMRTA1,
ZNF202, PDCD2, IER2, GALNT6, DLL4, TBCCD1, RAB3D, MYLIP, MBOAT2, IL1B, CFAP299, EOMES, FFAR4, EEIG1, STIM2, NR4A1, SLC7A4, GLUD1, BET1L, LYL1, SMIM14, ZNF777, RAE1, DNAJC15, RLBP1,
NRP2, STX17, EGR1, SLC26A8, CCDC149, SPP1, ADGRG7, TPSG1, TTC39A, KANK4, FRMD4B, RASSF1, GJC2, BTG2, PDE2A, SPNS2, ARHGEF3, SHLD2, GOLIM4, CREB3L4, MYH7, GATA6, GADD45G, ACAD10, PTPRE,
SCGB3A1, NPDC1, S100A13, BOC, MAPK13, PSMB9, ENTREP2, WHR1, FPGS, SPATS2L, TBX22, FHL1, TGM5, MINDY1, GPR160, KCTD14, WIPF1, FAM178B, TRAFD1, FN1, TUSC1, SPINK5, ACTL7A, IP6K1, RNF215,
ASRGL1, ZBTB8A, MOB2, WTIP, NDUFAF8, ANKS6, IL1R1, HOXA2, SLC27A1, CILK1, HGH1, TFAP4, DMBT1, SACK1F, KDSR, GRK3, B3GNT9, PIM3, MFSD6L, ATF3, HBEGF, TAP1, ENGASE, RAB37, RBM24,
F7, RETREG1, TCEA3, PCSK1, HGFAC, SPINDOC, OTP, RHBDL3, SCARB2, ATP2A3, FAXDC2, RSAD2, WDR41, TCEAL8, LIMK2, AMIGO3, GOLM2, PRTN3, TXNDC12, VMAC, MARCHF2, PLLP, PLAAT3, RNF8, ELMO1,
MMEL1, SNX32, GALNT12, PRRC1, CCNL2, RUNDC3A, DMTN, DAB2, APOE, ATOH1, LDLRAD4, TEKTIP1, ARSG, GDE1, CAMK2N1, JUNB, TRIB1, FXYD3, SLC48A1, RTCB, SLC17A9, CANT1, C12orf56, PLA2G2C, HAVCR2,
KHDC3L, LRRC26, CHPF2, LAMB1, TAP2, WDSUB1, CD300LF, TXNDC5, DIXDC1, CRIP1, DIO3, C1orf226, ABRACL, CDC42EP4, RHOBTB3, CMPK2, TRIM21, SEMA7A, PLD4, OSBPL7, OSGEP, CNMD, SEMA4A, RGS16, FHOD1,
MCTP1, FAM3D, SRMS, KCTD2, CIITA, FDX2, SLA, CYB561, VPS51, SMIM5, TMC6, SLC39A11, CDADC1, H1-10, TOR1AIP1, HFE, ACKR3, NRTN, PACSIN1, CHPT1, INPP1, MARCO, MYOT, MTCH1, DAGLA,
PDE1B, MUC5B, CD36, GNA14, KLF15, CHIC1, PON2, GSTK1, CD93, APPL2, SYT10, FGR, ELF2, QRICH2, GRAMD4, SUMF1, TYROBP, ACP5, FBXO9, HEMK2, ARFRP1, ZMYND11, PKD1L3, PDE4B, RHBG,
HLA-DQA1, CATSPER2, MYO3A, HR, ARHGAP24, ARC, ZNF703, NR4A2, FGFR3, PSMB10, JADE2, TMCC3, NCF2, A4GNT, UPP2, ZBTB16, SHH, HNMT, LRG1, MAFK, NLRC5, SYT2, SH2B2, SLC12A8, NXPH3,
FBXO4, PDE11A, MCAT, QSOX1, PIWIL4, AMHR2, ZNF711, ZFP36, KLHDC7A, ZER1, PAN3, EGR3, GALR2, GPR180, ZBTB42, RNF186, SELENOO, TSC22D1, UPK1A, STX5, DYNC1I1, LGALS9, ASB13, PSAP, ZXDC,
TNIP2, TAT, BCL2, GPR27, ADGRE5, LYPD6B, KLF10, TPD52L1, CD1D, SLC39A3, PLPP3, TMEM38B, PDE8A, CYP21A2, SYNE4, GUK1, MARVELD1, MIMS2, UBE2H, CDK7, NOD1, CYP2W1, SLC36A4, PALMD, PPCDC,
XDH, LSP1

Decreased expression (714):
AAAS, ABCB1, ABCC1, ABCC2, ABCC3, ABCC4, ABHD18, ABI3, ABLIM1, ABTB2, ACACB, ACO1, ACSL4, ACSL5, ACTR3, ADAMTSL5, ADD2, ADGRA2, ADH1C, ADM2, ADSS2, AGGF1, AHNAK, AK4, ALDH1L2,
ALDH3A1, ALDOA, ALG8, ALKBH5, AMOT, ANK3, ANKRD13B, ANKRD34C, ANLN, ANO3, ANP32B, ANP32E, ANXA4, ANXA6, AP1M1, AP1S3, AP3B1, ARHGAP11A, ARHGAP19, ARHGAP35, ARHGAP40, ARHGDIG, ARL5A, ARMCX2, ARMH2,
ASCL1, ASF1B, ASPM, ATG9B, ATP2B1, ATP6V0E2, AURKA, AURKB, B4GALT6, BAIAP3, BCL2L11, BCO1, BHLHA15, BHLHE40, BIRC2, BIRC5, BMP2, BNIP3, BNIP3L, BRWD3, BUB1B, C16orf89, C3orf18, CA13, CA2,
CA9, CAP1, CAPZA1, CARS1, CAVIN1, CAVIN3, CBX5, CCDC160, CCDC34, CCDC6, CCDC66, CCDC93, CCL20, CCL28, CCNB1, CCND2, CCNF, CCNG1, CCSER2, CDC25B, CDC25C, CDC40, CDCA2, CDCA8, CDK1,
CDKAL1, CELF3, CENPA, CENPF, CENPQ, CENPT, CERS6, CHAC1, CHAC2, CHEK2, CHRNA4, CHST11, CISH, CKAP2L, CKS1B, CLASP1, CLDND1, CLMP, CNFN, CNN2, CNN3, CNOT4, CNTNAP1, COA5, COTL1,
CSAD, CSNK1E, CSNK2A1, CTC1, CTNS, CTSC, CUBN, CXCL16, CYB5B, CYB5R1, CYP1A1, CYP51A1, DAPP1, DARS2, DCBLD2, DCLRE1C, DCPH1, DDC, DDHD1, DDIAS, DDIT4L, DEPDC1B, DGLUCY, DHCR24, DHRS1,
DIAPH3, DLGAP5, DMWD, DNAJC18, DOCK4, DPYSL5, DSG2, DSG3, DUSP14, DUSP18, DYRK3, DZIP3, E2F3, EAF1, ECHDC1, ECT2, EDA2R, EDC3, EFCAB11, EFNA5, EFTUD2, EGLN3, EIF2S2, EIF4B, EIF4E,
ELOVL6, EME1, EMP2, ENO3, ENTPD5, EPGN, EPHA2, EPHX1, EPOP, ERO1A, ESD, ESPL1, ETV1, ETV3, EVX2, EXOSC8, FAAP24, FADD, FADS1, FAM117B, FAM171B, FAM20C, FCAMR, FDFT1, FDPS,
FGF19, FGF21, FGFBP1, FLNA, FOSL1, FOXG1, FRMD8, FRRS1, FYTTD1, G6PD, GALM, GARS1, GAS2L3, GCAT, GCLC, GCLM, GFM2, GLIS2, GMCL1, GMNN, GOT2, GPD2, GPRC5D, GPX2, GRHL3,
GSS, GTSE1, HASPIN, HAT1, HAUS1, HCCS, HDAC2, HDGF, HEPH, HIVEP2, HM13, HMBOX1, HMG20A, HMGA2, HMGCR, HMGCS1, HMOX1, HNRNPA2B1, HOMER3, HOXC9, HOXD11, HOXD12, HPSE, HPSE2, HROB,
HSD17B12, HSD17B7, HSPA14, HSPA9, HUNK, IARS1, IDH1, IDH3A, IDI1, IDS, IFNAR1, IKBKE, IL17RD, IL1RN, IMMT, INKA2, INPP5A, INPP5B, INPP5J, INSIG1, INSL5, INSM1, IPO8, IRF2, ISY1,
ISYNA1, ITGB3BP, ITPRIPL1, IVL, JPH4, KAT7, KCNH7, KDM3A, KIAA0040, KIAA0930, KIF14, KIF18B, KIF20A, KIF22, KIF23, KIF2C, KIF3A, KLHL2, KMT5A, KNL1, KNSTRN, KPNA2, KRT5, KRT84, LACC1,
LAMC1, LASP1, LDB3, LDHA, LGALSL, LGR5, LIF, LLGL1, LMO7, LORICRIN, LPAR1, LPIN1, LRFN3, LRP11, LRP2BP, LRRN3, LRWD1, LSM12, LSM2, LSS, MAD2L1, MAMDC2, MAOA, MAOB, MAP4,
MAP4K4, MAP6, MAPK11, MAPK1IP1L, MARCKS, MARS1, MCM7, ME2, MED1, MELK, MEP1B, MGAM, MID2, MIF, MMAB, MOSPD2, MPP1, MPZL2, MPZL3, MRPL45, MRPS6, MSLN, MSMO1, MT4, MTHFD2,
MTTP, MUC2, MVD, MYBL2, MYCBP2, MYO1D, MYO7A, MYOF, NAB2, NABP1, NADK, NAIF1, NAMPT, NARF, NARS1, NCAPD2, NCAPG, NCAPH, NCOA4, NDE1, NDP, NDUFS1, NEFL, NEFM, NEK1,
NEK2, NET1, NEURL1B, NEURL3, NEUROG3, NFKBID, NICN1, NID1, NIF3L1, NLRP10, NMRAL1, NOCT, NOL4, NONO, NOPCHAP1, NOS2, NOTUM, NOX1, NPAS2, NPEPPS, NPM1, NSDHL, NT5C1A, NUF2, NUMB,
NUP107, NUP88, OCLN, OGDHL, OGT, OPTN, OR51C1, OTUD7B, OXSM, OXSR1, P2RY6, P3H1, P4HA1, PA2G4, PABIR2, PAK5, PALLD, PALM3, PANK1, PANK3, PARD6B, PARM1, PATJ, PATL1, PBK,
PCGF3, PCK2, PCNA, PCSK9, PCYT1B, PDGFA, PDK1, PDP2, PEAK1, PFKFB3, PFKP, PGAM1, PGAP2, PGD, PGK1, PHB1, PHF10, PHF19, PHGDH, PHLDA1, PHLDA2, PHLDA3, PIF1, PIGA, PIGM,
PIGQ, PIGS, PIK3C2B, PIK3R3, PIP5K1A, PITPNC1, PITRM1, PKLR, PKM, PKMYT1, PLA2G3, PLA2G7, PLAT, PLCD3, PLD2, PLEKHG2, PLGRKT, PLS1, PMAIP1, PMPCA, PNMA8A, POLA2, POLDIP3, POLR3G, PPEF1,
PPL, PPME1, PPP1R16B, PPP2R5D, PRC1, PRDX5, PRMT2IP, PRMT5, PROZ, PRPF31, PRR9, PRRG4, PSAT1, PSCA, PSIP1, PSME3, PSPH, PSRC1, PTCD2, PTGES, PTGR2, PTPRD, PYY, QSOX2, RAB3C,
RAB8B, RAC3, RAD21, RAI14, RALGPS2, RAP2B, RARS1, RDH11, RDH12, RDX, REC8, RFX5, RFX6, RGS11, RHBDD1, RHPN2, RILPL2, RLF, RNF145, RNF149, RNF185, RNF19A, RNF212, RNF24, RNF6,
RPS6KA3, RPUSD2, RRM2, RSRC1, RSU1, SACK1D, SAE1, SAPCD2, SARS1, SASS6, SBNO1, SC5D, SCG2, SCRT1, SCUBE3, SEC14L2, SEC23A, SEH1L, SEMA4F, SENP8, SEPTIN11, SEPTIN6, SESN2, SESN3, SFTPB,
SGO2, SGPL1, SH3D19, SHCBP1, SHMT2, SKA2, SLC11A2, SLC16A13, SLC16A3, SLC18A1, SLC20A1, SLC24A3, SLC25A13, SLC25A37, SLC25A48, SLC26A2, SLC26A3, SLC31A1, SLC35E4, SLC37A2, SLC38A11, SLC38A6, SLC38A7, SLC38A8, SLC39A4,
SLC5A3, SLC6A9, SLC7A11, SLC9A4, SMARCE1, SMCR8, SMUG1, SND1, SNW1, SNX25, SNX5, SOX4, SPACA6, SPAG5, SPATA3, SPDL1, SPECC1, SPIDR, SPMIP3, SPOCK1, SQLE, SSX2IP, ST13, ST3GAL4, STAB2,
STARD4, STN1, STRN, STX16, STX2, STXBP5L, SUV39H1, SV2A, SYCE2, SYT11, SYT12, SYT13, SYT8, TACC2, TACC3, TAF6, TARDBP, TBC1D1, TBC1D14, TBC1D31, TCERG1L, TDP1, TEAD1, TEDC1, TERT,
TESK2, TFE3, TGM7, THSD7A, TIGAR, TINF2, TIPE1, TJP1, TLE6, TM4SF1, TM4SF20, TM4SF4, TM4SF5, TM7SF2, TMEM182, TMEM185A, TMEM236, TMEM237, TMEM255A, TMEM64, TMOD2, TMPO, TNFAIP1, TNFAIP2, TNFAIP3,
TNFRSF11B, TNFSF15, TNNI1, TPGS2, TPX2, TRAK2, TREX2, TRIB3, TRIM27, TRIM31, TRIM35, TROAP, TRPM6, TRPS1, TRPV3, TSPAN4, TSPAN7, TSPYL4, TTC21B, TTK, TTLL10, TTLL12, TUBA1B, TUBB, TUBGCP4,
TULP3, TXNRD1, UACA, UBE2C, UBE2T, UBOX5, ULBP1, UMPS, UNC13D, UNC80, USP12, USP32, USP35, USP8, VAMP4, VDR, VLDLR, VPS35, VPS35L, VPS36, VSTM5, VWA5B2, WASHC5, WASL, WDR37,
WNT7A, WWC1, WWP1, ZBTB18, ZC3HAV1, ZMPSTE24, ZNF174, ZNF280B, ZNF496, ZNF608, ZRANB2, ZRANB3, ZSCAN29, ZSWIM6

Gene set: GSE234340_10_v_7_muc2_mouse
wt control organoids 10 nm il17a 12 hours (il17a 12h intestinal epithelium colonic time intestine vs gli1creert2 alk3 loxp mice muc2 mcherry cells colon (ga3m2 intestinal epithelium positive knockout gli1+ tamoxifen subcutaneous injection time day 30 intestine (RummaGEO, )
Study: GSE234340
Link: https://rummageo.com/term-search?q=GSE234340
